Organism: Homo sapiens
Source: CM4AI KOLF21J CRISPRi Gene Perturbation Atlas, Harmonizome

Up-regulated genes (258):
GBX2, ATP13A5, PLEKHG7, MYF6, MSR1, TRPM8, UTS2B, PGAM4, CMTM5, CCL25, SUMO2, ARR3, CABCOCO1, TPH1, NDUFA6, MYL10, GOLGA6A, OR5P3, APOD, RNF187, ACTL8, AQP7, ALX1, MBLAC1, RRAD,
ASTL, ALDH8A1, B3GNT6, GSTT4, SLC3A2, PLCB3, ITGA10, FAM86B2, DCST1, OR52I2, ASB5, MAMDC4, ARL6IP4, CES5A, PMFBP1, SPEF1, LAMB3, CPNE6, F10, SLC12A1, MIGA1, GPR35, DOK7, JUP, FZD9,
TMEM121, CD79B, TEX12, SPHKAP, SP140, GZMM, OVOL3, TIGIT, PCDHB10, KCNV1, LST1, SMIM17, SIN3B, ANGPTL3, MADCAM1, GJA9, FIBCD1, ERLEC1, SNAI2, OR2AG1, KASH5, TLCD4, DRC1, KLHL41, C1orf105,
PPP1R18, NT5DC4, LRRK2, C1orf141, KLHL6, LYVE1, ACTR3C, PPP1CC, NLRP1, TBC1D21, CPB2, DMBX1, LSM1, POLR3B, SLC25A31, PDZRN4, ERMAP, CBLN3, EXOC3, PNLDC1, MED28, RGL4, KLK14, ZNF564, LYSET,
TEN1, PRELP, USP37, GTF2A1, HAP1, CLEC1A, SELENOP, GTF2A1L, PSG8, NPFF, RGS4, ERVV-2, OR8D4, CCDC154, KIF12, LRRC32, DUOX2, CYP26A1, GOLGA6L4, KIF4B, S1PR5, JMJD6, GCM2, PRDM16, NPNT,
DDC, MB, SPATS1, SCG2, BAHCC1, PPP4R2, SOFU1, HBZ, GLRA1, NDST4, FAM90A1, GDPD2, MYEOV, PCDHGA9, PTGR1, PTH1R, ZNF593OS, SOX14, OAS1, FBXO44, ATP1A4, HAMP, H4C12, CATSPER3, CARD6,
CLUL1, CCDC22, NPIPB9, HMGB4, HAPLN2, MS4A13, BAIAP2L2, PRSS57, PLPP4, CHST5, NAGK, FIMP1, SCGB1A1, TNNI1, CASP5, PRTN3, SPMAP1, TSHZ1, FLII, SIGLEC15, TBXA2R, NYX, WWP1, TESPA1, ASB9,
SRD5A2, SLC4A11, FSTL5, RHCE, C8G, TGM7, PARVG, SYNGR2, NRROS, LYNX1, KHDC1L, FAM131C, CCDC121, GLT8D2, PRSS53, GPR75, DNAJB13, HORMAD2, SLC46A3, TXLNA, ALS2CL, C5AR2, LHX6, RHOJ, CSAG3,
UNC45B, NOG, MMP27, IL2RB, CBR1, IP6K2, SLC38A3, INHBB, CRYBA1, HKDC1, ARHGAP21, ADCY6, MAPT, SLC15A5, SLC35B4, RAG2, ASB17, MORN1, GPR37L1, LY6E, HCRTR1, LCNL1, AQP1, IGFL4, LTF,
TOPAZ1, ANKRD34A, ORC2, SMPD1, MYOZ2, TMEM272, PITX3, PGRMC1, PRPF38B, KCNC2, KLF17, MMEL1, A3GALT2, SHC4, PPP5C, GCOM1, SUFU, BCL2L15, CBFA2T3, GNA15, LRRC36, PDE6C, LTAP1, TM4SF20, CFAP126,
NANOS3, AXDND1, PCDHAC2, ACAA2, MAB21L1, TPPP2, OC90, COL5A3

Silenced gene: TCL1A
